# N-Methyl-D Remak Bundles Hypersensitivity GSE154182 1

Organism: Mus musculus
Source: Enrichr library RNAseq Automatic GEO Signatures Mouse
Set type: genes differentially expressed between conditions of a GEO RNA-seq study

Up-regulated or higher (250):
Jcad, Neto1, Grid2ip, Col18a1, Pxdc1, Parp3, Cebpd, Lamb1, Cd164l2, Pcdh18, Tmc7, Ccn4, Bach1, Tnfrsf12a, Chl1, Egflam, Anxa10, Lancl3, Sprr1a, Slc4a8, Col6a3, Shc3, Ca2, Fbn1, Dennd2b,
Sorcs2, Papln, Pisd-ps1, Abca1, Chac1, Glis3, Gadd45a, Ucp2, Grem2, Galnt6, BC067074, Gjd2, Ddit4, Rhpn1, P2rx7, Vash2, Rnf169, Pdk4, Ltbp2, Ppp1r9a, Bcat1, Slc29a2, Fgf11, Sorbs1, Sdc1,
Pcsk5, Olfm2, Mcoln2, Slc16a6, Scarb1, Gm13378, Ly6e, Lama2, Col1a1, Socs3, Ucn2, Ccnd1, Caln1, Clic4, Itgav, Kcnj10, Phlda1, Heatr5a, AC149090.1, Fbln2, Lama4, Tet3, Stk32b, Slc8b1, Satb2,
Rasa3, Sema6a, Gpd1, Slc27a1, Chd7, Trp53i11, Ell2, Arhgef2, Nfil3, Impdh2-ps, Rin1, Lama5, Lamc1, Bmp1, Nrip1, Col5a1, Speer1c, Sectm1b, Scube1, Smox, Ggt5, Soat1, Cyp4b1, Tgfbr2, Gpr151,
Speer1e, Itih5, Mmp14, Egr3, Flt1, Nid2, Col4a2, Sox11, Erbb3, Dhh, Gal, Fgf3, Ly6c1, Ecel1, Trim15, Frem2, Tubb6, Ano7, Gas7, Reep6, Pip5kl1, Stard8, Sez6l, Kcnk16, Draxin,
Tmem132d, Ankrd33b, Zcchc24, Abcb1a, Glyat, Tnik, Plekhf1, Esam, Cybrd1, Itgb3, Ttyh2, Itga7, Lrp4, Fst, Lgi4, Scpep1, Pex11a, Gadd45g, Tnc, Sparc, Stmn4, Sema5a, Tecta, Camk1, Frmd6,
Plekhg2, Robo4, Plxnb3, Tmc5, Inka2, Hspb6, Cyp26a1, Plat, Plekho2, Slc6a4, Lipn, Eps8l1, Irs1, Onecut1, Stk10, Npy, Il4ra, Ca4, Atf3, Pdlim4, Mapkbp1, Fbln5, Nwd1, Insyn2b, Cckbr,
Prss35, Colec10, S1pr3, Flnc, Smim3, Kitl, Col15a1, Tuba8, Myo10, Helz2, Phactr2, Dlg2, Mims2, Loxl2, Slc16a8, Rhbdf1, Ecm1, Cdkn1a, Rgs20, Fosl2, Slco5a1, Col3a1, Prokr2, Acvrl1, Arc,
Axl, Col5a2, Pappa, Ptprz1, Hipk2, Limd1, Plekhg1, Podxl, Lmo7, Bdnf, Col8a1, Kcng4, Nts, Gm34583, Sod3, Nfkbia, Gm7361, Gpr158, Olfml2b, Serpine1, Plod1, Col5a3, Insyn2a, Igfbp3, Cdk6,
Adgrd1, Csf1, Xdh, Adamts20, Epha3, Angptl2, Cyp26b1, Dtx4, Igf2bp2, Igfn1, Csmd2, Cyp24a1, Arhgef10, Col16a1, Cspg4, Sspo, Adam8, Nxph1, Thrsp, Crh, Nid1, Tjp1, Atp8a2, Rasgrf2, Sbno2

Down-regulated or lower (250):
1500009L16Rik 4930515G13Rik A230052G05Rik Acot13 Acp3 Adk Adtrp Agtr1a Ak4 Ano3 Anxa5 Arhgap28 Armcx6 Atp1b3 AW551984 Bcl2l14 Bex1 Bex3 Bmp15 Cadps2 Cage1 Calcb Camk1g Camk4 Ccdc141
Ccdc43 Ccdc68 Cd19 Cd24a Cd55 Cd74 Cd82 Cdh11 Cdk15 Cdkl1 Cdkn1c Ceacam10 Cfap206 Cfap61 Chrna3 Chrna6 Chrnb4 Clec10a Clec7a Clgn Cmtm8 Cntnap4 Col6a6 Cpne3 Crhr2
Csrnp3 Ctxn3 Cyp2j12 Dapk2 Dock11 Dusp26 Dyrk4 Eppin F2rl2 Fam107b Fam114a1 Fam241a Fam241b Fbp2 Fdft1 Fgf12 Fxyd2 Gabra1 Gabra3 Gadl1 Glce Gm10015 GM10801 Gm12481 Gm18349
GM28048 Gm44821 Gm8318 GM9818 Gna14 Gnb4 Gng2 Gpc5 Gpd1l Gpr35 Gprasp1 Grik1 Grpel2 H2-Aa H2-Eb1 Hadhb-ps Hal Hcrtr2 Hdgfl3 Hmox1 Hoxc11 Hoxd10 Hoxd11 Hs6st2 Htr1a
Ica1l Ighg2c Iglc2 Inmt Izumo4 Jhy Kcna4 Kcnab1 Kcnh6 Kcnip2 Kcnip4 Kcnmb1 Klhl5 Klk11 Klk5 Klk8 Ldb2 Lgals9 Lhfpl3 Lpar3 Lxn Lypd6 Lypd6b Lyrm4 Fez1
Mal2 MARC2 Mcfd2 Mcpt4 Minar2 Misp Mlc1 Mlf1 Moxd1 Mpv17l Mrgpra2a Mrgpra3 Mrgprb4 Mrgprc1-ps Mrgprd Mroh2b Mrpl27 Ms4a3 N4bp2l1 Ncald Negr1 Nell1 Neurog3 Nipsnap1 Nmb
Nnat Nppb Nps Nrn1 Nrn1l Nxpe2 Otoa P2rx2 P2ry1 Pabir2 Paqr5 Penk Pkia Pla2g5 Plxnc1 Rbp7 Ppp1r1a Ppp1r1c Prkcq Psme1 Pstpip2 Ptgdr Ptger2 Ptprr Pygl
Qrfpr Rab27b Rab3b Rarres1 Rasgrp1 Resp18 Rgs10 Rgs4 Rgs5 Rgs7 Rnase6 Rnaseh1 Rnasel Rnf112 Rnf7 Rpl13-ps6 Rpl23a-ps3 Rps7 Rragd Samsn1 Scarf2 Scgn Scin Scn3b Sdcbp
Serping1 Sh2d4a Slc16a12 Slc17a8 Slc29a1 Slc35f4 Slc45a3 Slc51a Slc67a1 Slc9a6 Smarca1 Smim5 Smyd1 Smyd3 Snap47 Sncg Snx7 Spata24 Spib Srd5a2 Sri Srsf12 St6gal2 St6galnac3 St6galnac5
Synpr Syt1 Syt13 Syt5 Tac1 Taf9b Tafa4 Tceal9 Th Thyn1 Tmem200a Tmem233 Tmem238l Tmem45b Tnfrsf11a Tpd52 Trpc3 Trpc6 Tspan2 Tspan8 Tusc3 Txn1 Uap1l1 Wfdc2 Zcchc12

Study: GSE154182
